Organism: Homo sapiens
Source: Harmonizome dataset NIBR DRUG-seq U2OS MoA Box Gene Expression Profiles
Set type: drug perturbation
Association: gene-drug perturbation associations by differential expression of gene following drug perturbation
Measurement: gene expression by RNA-seq

Increased expression (1):
- RPS29 (ribosomal protein S29)

Decreased expression (1):
WDR45

Gene list: CB-83-SC82_0.01uM
Dose=0.01uM (Novartis)
